Organism: Homo sapiens
Source: Harmonizome dataset Tahoe Therapeutics Tahoe 100M Perturbation Atlas
Set type: drug perturbation
Association: gene-drug perturbation associations by differential expression of gene following drug perturbation
Measurement: gene expression by RNA-seq

Increased expression (82):
EGFR, PITPNC1, GPRC5A, SLTM, PSD3, THSD4, MAGI2, SEPTIN9, DOCK5, AKAP13, MT2A, ENO1, ANKRD17, GPHN, JMJD1C, EXT1, TSC22D2, RUNX1, PDE4D, EFNA5, CD55, IMMP2L, SMYD3, DUSP5, SBF2,
IGF2BP2, FNDC3A, NDRG1, MYH9, PHLDA1, RABGEF1, FNDC3B, SQSTM1, PABPC1, MYOF, MCL1, UBE2H, GPC6, ERRFI1, LMO7, RABGAP1L, SEMA3A, RAB10, ZC3HAV1, PPP6R3, PM20D1, RPS12, LPP, AFDN, RPS2,
HDLBP, RORA, ACTG1, MYO1E, RPL12, EPS8, ERC2, ERO1A, ELL2, TANC2, RPL35A, CAV1, TPT1, ZBTB20, USP34, HSP90AA1, DSCAM, RPLP2, KTN1, CSNK1A1, GRAMD1B, PTK2, VCL, DOCK1, ABL2,
SRGAP1, KANSL1, RPL15, SND1, S100A6, ANKRD12, HERC4

Decreased expression (94):
- VIM (vimentin)
- HSPA5 (heat shock protein family A (Hsp70) member 5)
- TMSB10 (thymosin beta 10)
- GAPDH (glyceraldehyde-3-phosphate dehydrogenase)
- AKAP12 (A-kinase anchoring protein 12)
- TXNRD1 (thioredoxin reductase 1)
- PKM (pyruvate kinase M1/2)
- HSP90B1 (heat shock protein 90 beta family member 1)
- NF1 (neurofibromin 1)
- FTH1 (ferritin heavy chain 1)
- AKT3 (AKT serine/threonine kinase 3)
- NAV1 (neuron navigator 1)
- AHNAK (AHNAK nucleoprotein)
- SERPINE1 (serpin family E member 1)
- MAP4 (microtubule associated protein 4)
- B2M (beta-2-microglobulin)
- LDHA (lactate dehydrogenase A)
- OSMR (oncostatin M receptor)
- NPM1 (nucleophosmin 1)
- STC1 (stanniocalcin 1)
- NAP1L1 (nucleosome assembly protein 1 like 1)
- MDM2 (MDM2 proto-oncogene)
- HSP90AB1 (heat shock protein 90 alpha family class B member 1)
- GRB10 (growth factor receptor bound protein 10)
- IGFBP3 (insulin like growth factor binding protein 3)
- P4HA1 (prolyl 4-hydroxylase subunit alpha 1)
- HLA-B (major histocompatibility complex, class I, B)
- FTL (ferritin light chain)
- ASPH (aspartate beta-hydroxylase)
- RBMS3 (RNA binding motif single stranded interacting protein 3)
- ADAM10 (ADAM metallopeptidase domain 10)
- PRELID2 (PRELI domain containing 2)
- NFAT5 (nuclear factor of activated T cells 5)
- S100A9 (S100 calcium binding protein A9)
- EIF4G3 (eukaryotic translation initiation factor 4 gamma 3)
- HNRNPC (heterogeneous nuclear ribonucleoprotein C)
- SEC31A (SEC31 homolog A, COPII component)
- HMGA2 (high mobility group AT-hook 2)
- CCNI (cyclin I)
- GBE1 (1,4-alpha-glucan branching enzyme 1)
- ANKRD11 (ankyrin repeat domain 11)
- UBC (ubiquitin C)
- SPTBN1 (spectrin beta, non-erythrocytic 1)
- INTS6 (integrator complex subunit 6)
- DST (dystonin)
- MED13L (mediator complex subunit 13L)
- SLC38A1 (solute carrier family 38 member 1)
- LRRFIP1 (LRR binding FLII interacting protein 1)
- RPS6 (ribosomal protein S6)
- MYCBP2 (MYC binding protein 2)
- RPL13A (ribosomal protein L13a)
- FLNB (filamin B)
- BRIP1 (BRCA1 interacting DNA helicase 1)
- GSK3B (glycogen synthase kinase 3 beta)
- TXNIP (thioredoxin interacting protein)
- RPLP0 (ribosomal protein lateral stalk subunit P0)
- FN1 (fibronectin 1)
- RPL11 (ribosomal protein L11)
- TRIO (trio Rho guanine nucleotide exchange factor)
- SRRM2 (serine/arginine repetitive matrix 2)
- EEF2 (eukaryotic translation elongation factor 2)
- RPL34 (ribosomal protein L34)
- RPL26 (ribosomal protein L26)
- PTMA (prothymosin alpha)
- FNIP1 (folliculin interacting protein 1)
- PUM2 (pumilio RNA binding family member 2)
- CD44 (CD44 molecule (IN blood group))
- RBM39 (RNA binding motif protein 39)
- SETD5 (SET domain containing 5)
- RAP1B (RAP1B, member of RAS oncogene family)
- SYAP1 (synapse associated protein 1)
- PCCA (propionyl-CoA carboxylase subunit alpha)
- PRRC2C (proline rich coiled-coil 2C)
- NCOR1 (nuclear receptor corepressor 1)
- NALF1 (NALCN channel auxiliary factor 1)
- FBXO11 (F-box protein 11)
- RPS8 (ribosomal protein S8)
- RPL31 (ribosomal protein L31)
- RPS19 (ribosomal protein S19)
- MORF4L2 (mortality factor 4 like 2)
- AGAP1 (ArfGAP with GTPase domain, ankyrin repeat and PH domain 1)
- PGK1 (phosphoglycerate kinase 1)
- NAMPT (nicotinamide phosphoribosyltransferase)
- EIF1 (eukaryotic translation initiation factor 1)
- POTEF (POTE ankyrin domain family member F)
- GOLGA4 (golgin A4)
- ANXA2 (annexin A2)
- KMT2E (lysine methyltransferase 2E (inactive))
- RPLP1 (ribosomal protein lateral stalk subunit P1)
- PDE10A (phosphodiesterase 10A)
- RPS3 (ribosomal protein S3)
- KMT2A (lysine methyltransferase 2A)
- PLOD2 (procollagen-lysine,2-oxoglutarate 5-dioxygenase 2)
- RPL37A (ribosomal protein L37a)

Set: Capivasertib_NCI-H596
Capivasertib perturbation in NCI-H596 cell line (Tahoe Therapeutics)
